Autism Susceptibility Genes PMID21614001
Mus musculus, Enrichr library HDSigDB Mouse 2021

Study: PMID:21614001
Set type: gene signatures collected for Huntington's disease research
Resource: https://www.hdinhd.org/

Genes (135):
Adsl Aff2 Agap1 Agmo Ahi1 Ankrd11 Ankrd12 Arx Astn1 Astn2 Atrx Auts2 Avpr1a B3galt6 Cacna1c Cadps2 Cap2 Cd83 Cdh10 Cdh18 Cdh9 Cdkl5 Chd7 Cntn3 Cntn4
Cntn5 Cntnap2 Cop1 Crebbp Ctnnd2 Dhcr7 Dipk2a Disc1 Dlgap2 Dmd Dmpk Dpp10 Dpp6 Dpyd Duoxa1 Eif4e En2 Fbxo40 Fgd1 Fhit Fmr1 Gabra4 Gabra5 Gabrb1 Gabrb3
Gabrg1 Galnt13 Galnt9 Gata3 Grid1 Grik2 Grin2a Grm8 Grpr Hoxa1 Htr3a Il1rapl1 Inpp1 Itga4 Itgb3 Jmjd1c Kcnma1 Klhl3 Lamb1 Mdga2 Mecp2 Met Mtf1 Nbea Ndufv3
Negr1 Nf1 Nipbl Nlgn1 Nlgn3 Nrcam Nrxn1 Nscme3l Nsd1 Oxtr Pak5 Pappa2 Pcdh10 Pcdh9 Pde9a Pik3cg Pip5k1b Pknox1 Pln Prkag2 Prkcb Prkn Ptchd1 Pten Ptpn11
Rai1 Rb1cc1 Rbfox1 Reep3 Rims3 Rnf182 Rnf8 Rpl10-ps3 Scn7a Sema5a Shank1 Shank2 Shank3 Slc25a12 Slc4a10 Slc4a8 Slc6a4 Slc6a8 Slc9a9 Srpk2 St7 Stk3 Suclg2 Tbx1 Tdo2
Tph2 Tppp Tsc1 Tsc2 Tspoap1 Ube2h Ube3a Vps13b Wdr4 Wnt2
